Organism: Homo sapiens
Source: CM4AI KOLF21J CRISPRi Gene Perturbation Atlas, Harmonizome

Up-regulated genes (302):
CELF6, GFRA3, ECEL1, PRDM9, NANOGP8, TMEM196, TRAPPC3, ABLIM3, CPSF6, MPPED1, GCN1, C9orf152, DNAJB6, ZNF527, GNRHR, VMAC, BLOC1S3, XK, PIP4K2C, ADAM11, ACBD6, CUL4A, FGF20, RBM20, CCR10,
WNT4, C19orf44, MYEOV, RSPH10B, OR3A2, NOTCH2NLB, CCDC30, OXT, LSMEM1, NT5E, ATP6AP1, ARFGAP1, H2BK1, EPOP, PTMA, UPK3B, CNDP1, RCSD1, RBPJL, CNR2, BCKDHB, CCNP, DDR2, CXorf65, C1orf87,
DNAAF6, ULBP3, EMCN, MR1, HNRNPM, C19orf85, ESR1, KCNE1, CPZ, DERPC, TPPP3, WDR64, EDN1, ASB16, ZNF703, CAPN3, MOG, AADACL3, HNRNPLL, C7orf57, LEP, COLEC10, NAT1, NPFF, BIN3,
CD177, SLC67A1, PDGFD, CASKIN2, GLMN, SNX1, CD53, CYP4Z1, SLC28A1, TMEM81, SIGLEC1, OXLD1, SEC24A, FLNC, GDF9, PRIMPOL, RGPD4, MBD1, CACNG3, CAMP, TBC1D10A, ANGEL1, GAA, SVOP, TSPAN16,
GOLT1B, HIGD1B, KCNF1, CD70, GFY, GJA1, SP140L, TMPRSS7, COX4I2, IGFBP3, C18orf32, PROP1, LRRC32, AHSG, MARCOL, MYL10, OLIG2, ACSBG2, CCDC196, TCEA2, HCN2, STARD6, STYK1, TCIRG1, HSD3B7,
TAL2, LOC124903372, CORO1B, ZAR1L, MSANTD1, EGFL8, CCDC73, ARHGAP36, CD27, TGFB3, SLC25A40, CCDC183, DEPDC7, LILRB3, TGM2, ABI3, PLIN5, DNAJC28, ROM1, IGSF23, OGFR, VCX3B, ACSM3, TAS1R1, ADAM33,
GPR83, MFAP5, ABCC9, KISS1R, NCR3LG1, CHAD, SYT15B, ARMH4, SSTR2, KHDC3L, ORAI3, SMG1, CYP2C8, ADAMTS18, ADGRG1, PHAX, SLC34A2, GSG1, HAPSTR2, DBNDD1, CFAP61, NLRP1, ZIC1, JTB, GDF3,
ELF4, MYLK2, ITPRID1, BAHCC1, VWC2L, SPINK13, PLET1, SLC66A1, ITGB6, TMEM14C, ACSL6, PNMA6A, SERTAD4, DRD2, EFCC1, TAS2R31, CCDC83, PLS1, SUSD2, NOX1, OR1L8, RNF214, DAPL1, GABBR2, GLB1L,
PCDHA5, FAM167A, PERM1, SPART, NBR1, GDPD4, GPR183, SOX1, DES, CLEC18C, HDAC6, GAD1, POMC, EXOC3L2, NRG2, FGF18, CD226, KMO, TRMO, TMT1B, MAMDC4, LOC122455340, PFKFB1, C6orf58, ATAD3C,
FNDC8, MYH2, PC, ATOH7, SCAF11, PDE9A, MRPL53, GABRA2, LDLRAD2, CLEC6A, FSD2, AGAP4, SETD1B, DOCK4, SLC10A6, DEFB134, WNT2, SULT1A3, LIG4, TMEM229A, ORM2, SLC2A7, CFAP74, MAGEF1, PDCD1LG2,
ZC3H11A, ZNF793, B3GALT4, PTPRN, CRYBB3, PEMT, CPLX1, MEI1, AFTPH, BEST1, MST1, SCNN1B, RASSF10, C2CD4B, NEURL4, QTRT2, TPRA1, KLF5, PPP2R5A, NCAN, CYP2J2, MGAM, LRRC46, SCML1, SNRNP200,
IFNL4, FAM227A, SLITRK5, PECAM1, HSPA12B, UCN, CACNA1I, GPX2, RNFT1, FNDC7, PTGER4, FGF8, FBXL20, CCDC121, DNAI2, OPRK1, NPIPB6, BTNL8, KCNB2, MAP6D1, SIPA1L3, PLEKHD1, RIMBP2, TTYH2, F2RL2,
KCNJ2, DOK2

Silenced gene: PTDSS1
